Gene list: GSE171837 3 V 1 BORTEZOMIB MOUSE
Species: Mus musculus
Database: Enrichr library RummaGEO DrugPerturbations 2025
Study: GSE171837
Set type: genes differentially expressed after treatment with a drug or compound
Resource: https://rummageo.com/

Up-regulated or higher (646):
Lca5 Ppm1a Acp3 Uvrag Dner Tmem214 Acss2 Rpl10 Myzap Spsb3 Btbd8 Pxmp4 Sec61a1 Zfp523 Maf1 Gjd3 Mprip Spag6 Bckdha Rab3d Dgkq Hexim2 Nckap1 Inpp5j Npy4r
Igfbp2 Sft2d2 Zbtb16 Zscan25 Lrig2 Rffl Kcnn1 Btbd16 Cep112 Adamdec1 Prokr1 Ecrg4 Fchsd1 Rasgrf2 Ddit4 Map3k20 Map3k10 Fam234a Fxyd2 Tjp3 Sgtb Hdac6 Samd14 Rab3a Lpin3
Xkr4 Ngb Slc25a36 Pick1 Il36b Birc2 Prrt4 Kctd20 Fbxo17 Glis2 Trappc6a Rtn4r Epn2 Txndc11 Dync2i2 Alad Garre1 Nnt Cdca4 Tle6 Ptdss2 Slc35e4 C1qtnf1 Endov Zmym4
Tuft1 Aldoc Usp22 Tmc3 Itga3 Atp5mc2 Mxd4 Mbd4 Fdxr Traf7 Tmc4 Poc1a Fgf1 Fam20a Map4k5 Tyro3 Akr1b1 Irf4 Cnksr1 Slc41a3 Pck2 Efna3 Urgcp Itfg2 Usp32
Gpr162 Ak5 Exoc4 Miip Selenom Mettl27 Wnt6 Rnf128 B4galnt2 Bmf Tc2n Pja2 Klf8 Ctse Reln Txnip Bcam Nmur1 Dedd2 Ext2 Pls1 Klf16 Wdr4 Pycr1 Ormdl3
Usp20 Il5ra Sh3bp5l Tk1 KIAA0040 Arl13a Ogfod2 Cep85 Pdxdc1 Chst1 Mpnd Btn2a2 Tmc6 Rpl18 Crlf1 pc Mars1 Smad4 Fam3a Rps5 ZNF777 Cystm1 Rab26 Tubb4a Ifnlr1
Sptbn2 Slc38a10 Acy1 Rpl41 Tubgcp5 Zfp526 Jrk Cope Fbxl15 Dgat2 Prlr Npr2 Fam131c Icam4 Ppm1l Pim3 Bicdl2 Kcnip1 Paip2b Cyth3 Cry1 Cuedc2 Dpyd Dtl Wwox
CIST1 Hsdl1 Slc2a8 Cdr2 Ahcy Esyt3 Arfip2 Rab1b Abhd14a Ankef1 Tmem170 C1rl Tgif2 Aspg Capn7 Gpsm1 Gtf3c3 Bspry Afap1l1 Ip6k1 Hdlbp Fgfrl1 Lmbr1l Atl3 Calr
Ddi2 Rxrb Mydgf Gtf2ird1 Tmem263 Tcn2 Nbea Tmem59l Plag1 Slc68a1 Mef2b Lrrc20 Slc41a1 Zc3h12c Gnl3l Tbc1d10c Thrb Dtna Hhatl Mcm5 Tmem53 Zc2hc1a Thnsl2 Mlst8 Cbfa2t2
Aifm3 Mims2 Klk10 Fam168a Ihh Slc6a19 Coq8a Lrtm2 Dus3l Cldn9 Med22 Hspa12b Palm Rpl18a Afp Dnaja3 Psat1 Arfgap2 Slc16a5 Gins2 Liph Nr0b2 Zfand2b Trappc10 Emp2
Coil Il16 Rab40c Zfp800 Zscan2 Prrc1 ZNF180 Ccdc13 Osbpl2 Tm7sf3 Ctbp2 Dnah9 Rabggta Mex3d Itm2c Capn1 Akap3 Mvk Mogat2 Gpt2 Tnfrsf13b Slc45a3 Gfap Homez Napsa
Cryaa Tmem132b Ldb1 Senp5 Atrnl1 Cth Myl6b Rplp1 Shc1 Pex26 Gdf6 Sack1d Oaz2 Lamtor2 Tmem161a Abhd8 Tcf3 Egln2 Slc37a1 Zfta Parvg Pafah1b3 Apeh Otub2 Wipi2
Qars1 Eif3f RHCE Wnt10a Rnf41 Tmc5 Adm2 Hps6 Nop53 Maged2 Rps20 Kcnn4 Ptpru Agl Armh3 Dok4 Dennd2b Sowahb Ptgs1 Pard6b Rap1gap Trp53inp1 Apbb1 Chmp1a Pink1
Bhlha15 Arfgap1 Scarb1 Mfge8 Cntf Chtf18 Sfxn2 Cry2 Cirbp Mpped1 Tmco4 Tmem169 Yif1b Nr2c2 Etv5 Scml2 Stx5a Gcfc2 Kyat1 Cep55 Extl1 Ythdc2 Frs3 SPATA31F1 Nipal3
Ankrd54 Gprc5b Kcnq4 Fastkd1 Fkbp14 Slc7a11 Lurap1l Pdk2 Srprb Mpzl1 Aldh2 Card14 Map3k8 Pdpr Cacfd1 Rab3gap1 Sun2 Eaf1 Slc5a1 Gtpbp1 Klhl24 Rab5b Epb41l4b Sec23a Tsc22d3
Zbtb9 Fdps Hoga1 Actr1a Fbxo2 Gli2 Ttf2 Stard5 Klc3 Clstn3 Zkscan5 Grb7 Bpi Ccng2 Slc67a1 Ing5 Prtn3 Zfp787 Grhpr Icosl Amfr Rxfp1 Nutm1 Itk Cadm4
Dcaf6 Gorasp1 Map3k3 Inhbe Hjurp Snx31 Nap1l2 Oprl1 Dnpep Abtb1 Ttc9 Aldh16a1 Spice1 Wipi1 H2ac4 Slc7a4 Slc25a25 Cmtm4 Sdc1 AU040320 Cemip Cxadr Eef2 Epcam Fcrl2
Crlf2 Matcap2 Klc4 Was Prcd Tef Arl5b Marchf8 Cpxm2 Maged1 Desi2 Cbx8 Engase Rnf185 Adipor2 Slc25a30 Slc6a13 Hbp1 SLCO1B3 Fanci Pcdh12 Cyb561 Coq9 Rgs3 Snx33
Sec24d Dnajb8 Rplp0 Numbl Taf6l Ass1 Tesk2 Eef1g Calcrl Ap3s2 Rdh5 Rps2 Scart1 Otof Cldn14 Inhbc Pex11a Chac1 Pla2g4d Cep68 Septin10 Smpd2 Bpifb4 Best1 Nfxl1
Rack1 Cabp1 Hdac1 Zbtb41 Aph1b Rnf187 Mapkapk3 Sugct Rps6ka5 Zfp93 Map1lc3a Cdk2 Ntn5 Gmppa Tor2a Aspscr1 Asrgl1 Pram1 Rubcn Rragd Tent5c Nectin2 Gne Fbxl8 Ltbr
Elmo3 Wnt5b Igf2 Stard10 Hdac11 Cd79b Mrgpre Cep72 Haus5 Bbc3 Tinag Adat3 Trpc1 Pskh1 Lynx1 Btd Sdsl Rhbg Uck1 Mvd Rhob Msantd5 Inka1 Afmid Josd1
Popdc2 Prss16 Asf1b Cabcoco1 Hoxb13 Rps19 Noct Fut1 Gtsf1l Pkp2 Fkbp5 RNASE2 Narf Nopchap1 Aldh18a1 Itpkc Mief1 Zbtb46 Glce Pald1 Fn3k Bcl2l13 Pold1 Ubox5 Frmd5
Oaz1 Edc3 Ammecr1l Ache Msi2 Galt Nkiras2 Spag5 Klhdc3 Wnt9a Pcbp4 Btn1a1 Rpl12 Calu Ift122 Bet1l Arfgap3 Slc44a4 Trpm4 Pecr Cdkl5 Syt13 Mpc2 Fam171b Galk1
Aldh3a1 Piwil2 Rpl3 Rpl13 Abhd17a Kdm3a Cdc42se2 Pkia Pcdhga4 Ankrd28 Rps29 Mpst Zfp879 Nkx6-3 Noxa1 Kash5 Pmel Snn Tmem71 Tbc1d2 Pfkfb4 Hid1 Fhod3 Sesn1 Pam16
Isl2 Xbp1 Plcd3 Asb1 Angptl6 Shisa7 Impdh1 Erbb3 Hoxa1 Mcm9 St14 Rpusd1 Hdac10 Atp7b Dhx32 Gmppb Gpr179 Bnc1 Tfdp2 Padi4 Grpel2 Sppl2b Cs Stil Kiss1r
Rabac1 Tent5b Abhd14b Adamtsl5 Hoxa10 Chaf1b Aurkb Rps4x Atp8b3 Ppfia4 Slc17a7 Klk8 Slc38a6 Atg13 Unc13b Tspear Dcaf4 Gtpbp2 Btg2 Sord Rnf112

Down-regulated or lower (928):
2900026A02Rik, a, A4galt, Abca13, Dcc, Abcd3, Ablim1, Abracl, Acer1, Acod1, Acsbg1, Acsl1, Actb, Acvr1c, Adam19, Adam8, Adarb2, Adgra1, Adgrd1, Adgrg2, Adgrg5, Adgrl3, Adgrv1, Adora2b, Adra1d,
Adra2b, Agpat4, Ahnak, Akap14, Akip1, Alcam, Amer1, Amt, Angptl2, Ank3, Ankrd12, Ankrd29, Ankrd66, Ano5, Anp32a, Anpep, Anxa2, Ap1s3, Apba2, App, Arhgap26, Arhgap32, Arhgap42, Arhgef3, Arid5b,
Arl6ip1, Armcx3, Armh1, Arsb, Art3, Asb11, Asb13, Asdurf, Asic2, Atf3, Atp1a3, Atp1b3, Atp2b4, Atp6v0d2, Atp6v1d, Atp8b1, Atp8b4, Auts2, B2m, B3glct, B3gnt5, B4galnt1, B4galt6, Batf, Batf2,
Bbs7, Bcat1, Bcl11b, Bcl3, Bcl6, Bdh1, Bend4, Bex3, Bhlhe40, Bhlhe41, Bicc1, Bmp2, Bmp2k, Borcs5, Brinp3, Bst1, Btg1, C3ar1, C5ar1, Ca4, Ca5b, Cachd1, Cacna2d3, Cacng2, Cadm3,
Calb1, Calca, Calhm6, Camk2d, Camk4, Capn12, Capsl, Ca3, Cbln2, Ccdc152, Ccdc184, Ccdc69, Ccl2, Ccl5, Ccr2, Ccr8, Cd101, Cd160, Cd180, Cd1d1, Cd2, Cd200r1, Cd226, Cd244a, Cd247,
Cd248, Cd27, Cd274, Cd28, Cd300lf, Cd38, Cd3d, Cd3e, Cd3g, Cd4, Cd5, Cd52, Cd53, Cd5l, Cd6, Cd7, Cd80, Cd8a, Cd8b1, Cd96, Cdc14a, Cdca7l, Cdh17, Cdh6, Cdh8,
Cdk14, Cdk15, Cdk6, Cdkn2c, Ceacam20, Celf4, Celsr1, Cep15, Cers6, Cfap184, Cfap46, Cfap69, Cfp, Ch25h, Chga, Chic1, Chl1, Chn2, Chpt1, Chrm3, Chrna1, Chst11, Chsy1, Cibar1, Cimip2a,
Cimip5, Clec4d, Clgn, Clmn, Clmp, Cmpk2, Cnga1, Cnn3, Col1a1, Col1a2, Cops3, Cp, Cpa3, Cpa6, Cpne2, Cpxm1, Creld2, Crmp1, Crybg1, Csf1, Csf2, Csf3r, Csmd2, Cspg5, Cst7,
Ctla4, Ctnnd2, Ctsb, Ctsc, Ctss, Ctsw, Cubn, Cxcl12, Cxcl9, Cxcr2, Cxcr6, Cybb, Cyp19a1, Cyria, Cysltr2, Dab2, Dapk2, Dcn, Dcun1d3, Ddhd1, Degs2, Dek, Denr, Depdc1b, Hrh2,
Dhx58, Dipk1c, Dipk2a, Dkk2, Dnah8, Dnajb11, Dnajc2, Dnajc3, Dnase1l3, Dock10, Dok2, Dpp10, Dpp4, Dppa2, Dppa5a, Dpysl2, Dusp23, Dusp5, Dync1i1, Ebf1, Ecm1, Edaradd, Ednra, Efcab12, Efemp1,
Eid2, Eif2ak2, Eif4e3, Elovl6, Enc1, Enpep, Enpp2, Enthd1, Eomes, Hlf, Epb41l3, Epha5, Eps8, Epsti1, Errfi1, Etv3l, Eva1c, Evi2b, Evl, Exph5, F10, F13a1, F2r, F2rl1, F2rl2,
F7, Fabp5, Faf1, Fam107b, Fam124a, Fam135b, Fam174b, Fam178b, Fam3c, Fasl, Fcer1g, Fcrl6, Fermt3, Fgf15, Fgf6, Fgf9, Fgfbp3, Fgl2, Fgr, Fhl3, Fign, Fmnl1, Fmo4, Fndc5, Folr2,
Fos, Frrs1l, Fut7, Fxyd5, Fyb1, Fzd10, Gab3, Gabra2, Gabrb3, Gadd45g, Gal3st1, Galnt12, Galnt17, Galnt3, Galnt6, Galntl6, Gata3, Gcg, Gcnt1, Rgs16, Gdf10, Gimap4, Gimap8, Gipc3, Gja5,
Gjb5, Gjc3, Gldc, Gldn, Glipr1, Glp1r, Glrx, Gmfg, Gmnn, Gnaz, Gng12, Gpatch4, Gpm6a, Gpnmb, Gpr132, Gpr137b, Gpr171, Gpr174, Gpr18, Gpr35, Gpr37, Gpr65, Gpr68, Gpr85, Gpsm3,
Grap2, Grik2, Grin2a, Grm1, Gxylt2, Gypc, Gzmb, Gzmk, Hacd1, Hapln1, Havcr2, Hcar1, Hcar2, Hck, Hcrtr2, Hdgfl1, Heatr9, Hepacam2, Herc3, Herc6, Hhat, Hk3, Hmgn3, Hook1, Hopx,
Hoxb1, Hoxb4, Hoxc8, Hoxd10, Hs3st1, Hsp90b1, Hspa1a, Htra1, Htra4, Dap, Icos, Id2, Ido1, Ido2, Ifih1, Ifit2, Ifnb1, Ifng, Igf1, Igf2bp1, Igsf11, Igsf3, Igsf9b, Ikzf2, Il10,
Il12rb1, Il12rb2, Il13ra1, Il18bp, Il18r1, Il18rap, Il1r2, Il1rapl1, Il1rn, Il21r, Il23a, Il27, Il27ra, Il2rb, Il2rg, Il31, Il33, Il7r, Ildr1, Inhba, Insl3, Insm2, Insyn2a, Ipcef1, Iqcg,
Iqgap2, Irag2, Isl1, Itga1, Itga2, Itgam, Itgb6, Itih5, Itpr1, Itpr2, Jakmip1, Jaml, Jchain, Kcna2, Kcna4, Kcnab2, Kcnb2, Kcnj15, Kcnk5, Klf2, Klf9, Klhl3, Klhl32, Klhl33, Klkb1,
Klrk1, Kmo, Krt10, Krt77, Kyat3, Lacc1, Lactb, Lag3, Lamc2, Lat, Lck, Lclat1, Lcn2, Lcp2, Lef1, Lfng, Lgals1, Lgals3, Lhcgr, Lhx1, Lhx2, Lmo2, Lmo3, Lonrf1, Loxl3,
Lpl, Lratd1, Lrrn4, Lrguk, Lrp12, Lrp4, Lrpap1, Lrrc4, Lrrc58, Lrrc7, Lsamp, Lsp1, Luc7l3, Lxn, Ly6d, Lyar, Lypd1, Lypd5, Lyrm7, Lyst, Macir, Maf, Magohb, Maob, Map1a,
Map1b, Map3k5, Mapk10, Marcks, Marco, Mc1r, Mcc, Mcemp1, Mctp2, Mdfic, Megf11, Megf9, Metrnl, Mfsd1, Mgst2, Mmp12, Mmp13, Mmp19, Mmp8, Morc1, Morc4, Mpg, Mrc1, Ms4a14, Ms4a8a,
Msh4, Msr1, Mstn, Mta3, Mtcl1, Mtres1, Mtus2, Mx1, Myb, Myh4, Mylk4, Myo16, Myo1e, Myof, Naaa, Nagk, Nalcn, Napb, Nasp, Ncald, Ncam2, Nck2, Ndnf, Ndrg1, Nebl,
Nedd9, Neu2, Nfia, Nfib, Niban1, Nin, Nipal1, Nipal2, Nkg7, Nlgn1, Nlrc3, Nod2, Nol3, Nos2, Nova1, Npas3, Npas4, Npffr1, Nrg1, Nrgn, Nrk, Nrp1, Nrp2, Nrxn1, Ntm,
Ntrk2, Nucb2, Oas3, Ogdhl, Ogfrl1, Olfm1, Or10g6, Or1n1, Or1r1, Or4k5, Or51i2, Or52d1, Or5a1, Or6a2, Or6k2, Osbpl3, Osm, Oxct1, P4ha2, Padi2, Paip1, Panx1, Pag1, Parp14, Parp8,
Pate1, Pax1, Pcdhgc4, Pcsk5, Pdcd1, Pdcd1lg2, Pde1c, Pde3b, Pde4d, Pde6a, Pde9a, Pdgfa, Pdia3, Pdpn, Pecam1, Perp, Pf4, Pfdn2, Pfkfb3, Pfn1, Ggt1, Pglyrp1, Pglyrp2, Pgm1, Phactr2,
Phex, Phf14, Phkg1, Pi16, Pik3ap1, Pin4, Pirt, Pitpnc1, Pkp4, Pla2r1, Plau, Plce1, Plcxd3, Plek, Plin2, Plod2, Plppr4, Poglut3, Pou1f1, Pou2af1, Pou3f1, Pou6f1, Pparg, Ppid, Ppig,
Ppm1h, Ppm1k, Ppp1r9b, Ppp3ca, Prdm11, Prf1, Prg4, Prkch, Prkcq, Prkd3, Procr, Prokr2, Pros1, Prr15, Prr33, Prrt1, Prtg, Psip1, Pstpip1, Ptafr, Ptger1, Ptgr1, Ptgr3, Ptgs2, Ptpn22,
Ptpn5, Ptprcap, Ptprn, Ptx3, Pvalb, Pvrig, Pygl, Pygo1, Rab11fip4, Rab19, Rab27a, Rab7b, Ranbp1, Rap1gds1, Rap2b, Rarres2, Rasgrp1, Rasgrp3, Rassf3, Rassf6, Rb1, Rbm8a, Rbpms, Rcn1, Rgl1,
Rgs17, Rgs7, Rgs7bp, Rhobtb3, Rigi, Rimklb, Rnf149, Rora, Rorb, Rpgrip1l, Rras2, Rsad2, Rtp4, Runx1, Runx2, Runx3, S100a10, S100a11, S100a4, S100a6, S1pr4, Samd11, Samd12, Samd9l, Samtor,
Sash3, Satb1, Satb2, Scaf4, Scimp, Sclt1, Scrt1, Sdc4, Sell, Sem1, Sema3a, Sema4a, Sema5a, Serp2, Serpinb10, Serpinb2, Serpine2, Serpinf1, Serping1, Sfmbt2, Sfpq, Sfrp2, Sftpd, Sgcb, Spp1,
Sh2d1a, Sh2d2a, Sh3bgrl3, Sh3kbp1, Sh3rf1, Shank1, Shh, Sidt1, Sirpa, Skap1, Sla2, Slamf8, Slc11a1, Slc13a3, Slc15a3, Slc16a10, Slc17a6, Slc18a1, Slc22a15, Slc22a3, Slc22a4, Slc24a4, Slc25a13, Gda, Slc25a4,
Slc2a3, Slc30a4, Slc35f1, Slc38a1, Slc39a2, Slc44a2, Slc49a3, Slc66a3, Slc6a15, Slc6a20b, Slc6a6, Slc7a13, Slc7a2, Lat2, Slc9b1, Slco3a1, Slitrk2, Sltm, SLX1A, Smim3, Smpd3, Smpdl3a, Smpdl3b, Sncg, Sntb1,
Snx18, Snx20, Socs1, Sod3, Xdh, Sorl1, Sox4, Sox9, Sp100, Spata13, Spo11, Spry2, Srgap3, Sri, Sspn, Ssx2ip, St3gal6, Stap1, Stat1, Stat4, Steap3, Stk26, Stk32c, Stk39, Stox2,
Strip2, Stxbp6, Sumf1, Sv2c, Syn1, Syt11, Syt17, Sytl2, Sytl3, Taf9b, Tarm1, Tbata, Tbc1d1, Tbc1d2b, Tbx18, Tbx21, Tcf7l2, Tenm1, Tenm3, Tent5a, Tex15, Tex50, Tgfbr3, Themis, Themis2,
Thy1, Tigit, Timp2, Tinagl1, Tlr3, Tmc1, Tmem106a, Tmem117, Tmem163, Tmem171, Tmem181a, Tmem26, Tmem51, Tmem88, Tmsb10, Tnc, Tnfrsf10b, Tnfrsf11a, Tnfrsf21, Tnfrsf8, Tnfrsf9, Tnfsf10, Tnfsf12, Tnik, Tnip3,
Tnnc2, Tox2, Trabd2b, Traf1, Trdn, Trerf1, Trib2, Trim2, Trim21, Trim6, Trps1, Tshz1, Tspan7, Tspyl5, Ttc21b, Tug1, Txk, Ubash3a, Ubash3b, Ubd, Ube2d1, Ube2k, Ube2l6, Ubtfl1, Ubxn11,
Unc5c, Upf3b, Uqcrb, Usp18, Usp25, Utp3, Utrn, Vcan, Vim, Vopp1, Wdfy1, Wdr89, Wnt4, Wscd2, Xaf1, Zap70, Zbtb32, Zc3h12d, Zcchc2, Zcrb1, Zcwpw2, Zdhhc2, Zeb2, Zfp385b, Zfp422,
Zfp804a, Zfp827, Zic3
